# HNF4alpha_KO_GDS1915_173_mouse_Small intestine

Organism: Mus musculus (genes given as human orthologs)
Source: Harmonizome dataset GEO Signatures of Differentially Expressed Genes for Gene Perturbations
Set type: gene perturbation
Association: gene-gene associations by differential expression of gene A following perturbation of gene B
Measurement: gene expression by microarray

Increased expression (257):
ACTL6B, ACVR1B, ADAM12, ADCY4, ADCY8, ADPRM, ADRA2A, AFG2A, AHDC1, AHSG, AKR1C4, ALOX5AP, ANGPT4, APOBEC3B, APTX, ARHGAP10, ARHGAP18, ARHGAP27, ARL6IP6, ARMC1, ATG9B, ATOH7, ATP6V1C2, ATRX, AVPR1B,
B3GALT1, BCAM, BCAN, BHMT, BLM, BTBD3, CACNA2D2, CALN1, CANT1, CCDC159, CDH2, CDR2, CDRT4, CDX4, CHRNA2, CHST12, CITED2, CLN8, CMKLR1, CNMD, COL22A1, CORIN, CPLX1, CRABP2, CRMP1,
CTCF, CXCL13, D2HGDH, DBI, DENND1B, DGCR8, DNAH1, DPYSL5, DUSP15, DYSF, E2F6, EIF3I, EIF4E, ELAVL4, ELF4, ENTPD1, ESR2, F11R, FAM120A, FASTKD1, FBXL14, FCER1A, FCRLA, FHIP1B, FOXG1,
FOXO4, FXR1, GABRB3, GCDH, GCK, GHRL, GJB4, GLDC, GLI2, GNAI1, GNG3, GPM6B, HBE1, HIGD2A, HOXD4, HSPBP1, HTR3B, IAPP, IGFBP4, IL17D, IL17RD, IL1RAPL2, IL2RA, IL2RG, ILDR1,
ITGA4, ITGA8, KCNAB2, KCNJ2, KCNK5, KDELR1, KIAA2013, KIF13A, KIF3C, KIFC1, KLRC1, KNG1, KRT75, LCK, LDB1, LILRB3, LMOD1, LOC646862, LOXL2, LRRC49, LTB, MAPK10, MED27, MED30, MEDAG,
MEF2B, MLF1, MMP11, MMP13, MRPL11, MRPS16, MSLN, MTMR6, MTNR1A, NAP1L3, NCOA5, NCOR1, NECTIN4, NEXMIF, NOS2, NPEPPS, NR0B1, NR2F1, NR4A2, NSUN5, NTHL1, NTM, NTN4, OC90, OCA2,
OPN1SW, OPRD1, OTX2, PAF1, PAX9, PCDHAC1, PCDHB3, PDE6A, PDE6H, PHF20, PHKG1, PLA2G2C, PLA2G2E, PLLP, POLR3D, PPP5C, PPT2, PRG3, PROM2, PSD3, PSMB7, PSMB9, PTAFR, PTGIR, PTH1R,
PTPRG, PTPRT, PTRH2, PVALB, RAB3B, RABIF, RAPSN, RBM12, RBMS1, RBP1, REG1A, REM2, RENBP, RHBDD3, RPL10, RPL10A, RPL13A, RPL7A, RPS15, RSU1, RTTN, S100A14, S100G, S1PR3, SACK1G,
SCGB1A1, SDHC, SEC16A, SERF2, SGPP1, SLC17A9, SLC25A3, SLC26A4, SLC6A13, SNX3, SOST, SOX7, SPTA1, SPTB, SRC, ST3GAL4, STAB1, STAG1, STBD1, STK32B, SYAP1, TAF10, TAF12, TAPBPL, TESMIN,
TEX15, TIFA, TMEM185A, TMEM79, TNFRSF8, TOM1L2, TPD52L3, TRAF7, TRIM44, TRPC1, TRPC6, TSPAN6, TTK, TULP2, UTF1, UTS2, VAV1, VCF1, VILL, VPREB1, VPS54, WNT2B, XKR6, YES1, YLPM1,
ZMIZ1, ZNF286A, ZNF385A, ZNF398, ZNF451, ZPBP, ZSWIM6

Decreased expression (216):
PTGES2, TKTL1, LRG1, EEFSEC, AANAT, RHOD, SCN1B, TNIP1, STAP1, DMGDH, NPC1, WDR83, L3HYPDH, GLRX, SAV1, POU2F1, PELO, CHST7, KIAA1217, OTUD4, KRT81, PSME2, SVBP, HTR2C, REG1B,
GSTA3, ASTE1, KRABD3, LAMTOR1, SNCAIP, PM20D1, KLHL21, TPP1, CA4, SAMD10, SLC44A2, FEZF2, EYA4, RANBP3, APRT, MRPL27, GSTA5, TLX1, KLF15, PPP1R2, HM13, SLC22A17, GSC, RNF128, PPFIBP2,
USP19, CUBN, NR1I3, SPAG1, IL3RA, ZNF787, RHBDF1, AGAP2, ZWINT, LCORL, DMTF1, CPSF1, TGIF2, H4C9, STARD4, SRCIN1, HSPE1, SP7, SLC35B1, NTN1, SRPRB, SETD4, SPOCK1, ZFYVE26, AAAS,
REL, HOXA3, SFTPC, ELMOD3, ZFR2, TJP1, SOX10, PLEC, SPTSSB, CCNF, TFPI2, XBP1, ACO2, TRAPPC2L, MYH3, PSEN2, ZCCHC18, GLCCI1, WNT5A, GRSF1, CREBZF, F5, SYN1, SIX4, EPS15,
CATSPERG, ACOD1, H2AC25, ADORA2A, P2RX4, CAPNS1, RPLP0, MOB1A, ADIPOQ, ADHFE1, POU1F1, KLK4, EGFL6, ANKRD40, GZMK, TMIGD1, ATP6V0A4, KRTAP1-3, LUZP1, ZFAND1, NEUROD6, ETAA1, WWOX, RPN1, ADH4,
RIBC2, METAP1, AQP5, UXS1, GSDMA, POPDC1, NFE2L3, COQ3, IFRD1, IDH3B, ACOX3, PSMA8, STAT5A, RIOK3, NTS, RAB43, SOX15, FBXL8, SLC45A2, RAB7A, THAP2, TSTD1, CACNA1B, UPF2, SLC26A5,
PRKCQ, FAM151A, MMEL1, RNF10, LLGL1, PARP9, SCN3A, SNTA1, PRRX2, GPS1, PRPF40B, CCL4, SH3YL1, PCDH20, ZNF362, IFT70A, PMP22, NPFFR2, GBGT1, M1AP, GUCA1A, GPR34, PSMB10, BZW1, ANKRD2,
HOXA13, ZFYVE27, GJB3, UCP1, ACTRT1, TBC1D23, HOXD3, SCN2A, MCAT, HSP90AA1, OLR1, YWHAZ, LPAR3, IGF2BP1, RNF103, ZNF91, SLC1A2, NEUROD4, CLCN7, POLI, GLIPR1L2, YWHAH, EPPK1, CELA1, ARHGEF10,
RAD51, PITPNM2, HADH, HTR1D, TFPT, ZFYVE16, PRIMA1, RABGAP1L, SNAPC3, SLC1A3, MYO6, SCRN2, GALR2, HSD17B2, TRABD, SVOP

Study: GDS1915
Link: http://www.ncbi.nlm.nih.gov/geo/query/acc.cgi?acc=GDS1915
